Organism: Homo sapiens
Source: Harmonizome dataset GEO Signatures of Differentially Expressed Genes for Gene Perturbations
Set type: gene perturbation
Association: gene-gene associations by differential expression of gene A following perturbation of gene B
Measurement: gene expression by microarray

Increased expression (221):
ASF1B, ATP6V1D, SOCS7, FOXM1, GALR2, SDK1, ZNF276, RPS9, MGAT4B, GPC4, RPL34-DT, ADIPOR1, ASB13, ASPM, IMP3, LINC02903, OR6C75, SYNGR3, ARPP19, MARS1, MIR323A, CCDC61, IL10RA, BIRC3, TUBA4B,
B3GNT5, TAC4, TACC3, ROPN1L, TEX101, AFDN, AMIGO1, SNORD115-40, ATP10B, GANAB, OSGEP, CCDC157, LOC100129476, KLRC4-KLRK1, TSPAN6, IFNG, PIGW, TULP3, PRKAR2A, PURA, ASB2, TSPAN13, TNFAIP3, RNA28S5, CCNA2,
NPPC, CBLN3, ARMC10, KCTD15, NAE1, EPM2A, ELF3, MED27, SLC12A7, POP7, PLEKHJ1, SERPINF2, H2AC17, SFRP1, TXK, KIF2C, NUSAP1, CIRSR, SEPTIN6, ASCL3, IFI30, CDK1, GDF15, LRRC38, COL21A1,
SCP2D1, COX7C, CH25H, HOOK1, ACYP1, ICAM5, H4C3, OPRD1, TCTN2, DEPDC1, SLC45A3, KRTAP10-8, TEC, ZNF165, PBK, SDC4, RAC1, SLC6A8, CMTM3, SLC12A5, COX15, MKX, CXCL11, FUBP1, R3HCC1,
UCN2, TTK, GRIN2C, GPI, CXCL10, LSR, AP1M2, SRP14, ARPC3, PLBD1, PAFAH1B1, CLDN4, DLEU7, SNAPC4, KIF25, ADAM28, CDC25C, PPP1R16A, RAPGEF6, RLN1, CKS2, SLCO4C1, CIT, LIPN, RIOK2,
MATCAP2, VPS4A, CENPA, DUSP26, TC2N, DHRS3, QRSL1, SEL1L3, TCEANC, MARVELD2, CCNB2, PLA2G10, SLCO3A1, PTCHD1, TNFSF10, BANP, RRAGD, RARRES1, YPEL4, INSIG1, LGI3, INTU, GNPDA1, SCN4B, FRMPD3,
SPINT1, DYNC1LI2, HMGB2, KRTAP5-9, NEK2, SERPINA10, TMEM186, LSM11, ANGEL2, FUT9, IRF1, BEST3, CRLF2, BSCL2, DZIP1L, KDM5A, PDZRN3, CFB, SEMA4F, CDKN3, CERS3, FBXO28, NUBP2, MGMT, DNASE2,
FAM3C, LOC646903, CENPF, PCP4L1, CCDC33, PRADC1, ARL6IP1, NDC80, LRRC37A11P, ZNF718, PRC1, USPL1, MAL2, TBX21, HCP5, DNASE1L2, GLRA4, TNFRSF9, EPN1, FBXO16, MMP15, SLC66A2, ZNF668, ADGRF1, CEBPA-DT,
LMO4, NACAD, PLXNA1, FOXI2, DRC1, PLK1, TM4SF19, TPO, CDCA8, RAVER2, NCAPH, PDE4A, RAD51AP1, DNAAF11, PANX1, MND1, ACAD9, ID2, LOC100130156, H3C1, PIH1D2

Decreased expression (253):
ACO1, ACTR3, ACTR3C, ADAMTS12, ADAMTS6, AHNAK, ALKBH7, AMZ2, AMZ2P1, ANGPTL5, ANK2, ANKRD1, ANO10, ANOS1, AOX1, ARHGAP22, ARHGDIB, ARIH2, ASGR1, BCL7C, BDNF, BDP1, BEX3, BICC1, BLID,
BPIFA2, BRD7, BZW1, CALML6, CAMK2G, CAV1, CCDC92, CCL11, CCN1, CCN2, CCNH, CD274, CDC5L, CEP63, CFAP251, CFHR3, CHKA, CHORDC1, CHST11, CHST7, CIBAR2, CILK1, CINP, CLDN23, CLNS1A,
CLTC-IT1, CNTN4, COL12A1, COQ5, CPA4, CRACR2B, CRLS1, CSRP1, CTNNAL1, CUZD1, DAB1, DENND5B, DGKH, DIAPH2, DIAPH2-AS1, DLX1, DMBT1, DPH6, DPY19L2P1, DPYSL2, DSC2, DSEL, DTNA, DUSP1, EDN1,
EGR2, EI24, ELK3, EML1, ENTPD2, EXTL2, FAF2, FAM171B, FARSB, FASTK, FAT4, FBXL15, FGF5, FLG2, FLJ41327, FLRT2, FOLR2, FOXP2, FRMD6, FZD10, FZD3, GALNT1, GCKR, GLRA3, GMFB,
GNAQ, GNL3, GPN2, GPR18, GUCA1C, HARS1, HBEGF, HEATR5A, HERC2, HHIP, HOXD11, HSD17B11, IFNK, IL11, IL31RA, IMPDH2, INHBA, INPP5F, ITGA6, ITGB8, ITM2A, KCNG2, KCTD19, KDM4C, KRTAP20-4,
LIMCH1, LINC02145, LOC100133106, LOC401557, LOXL2, LRIG2, LRRC59, LYPD5, MAGI1, MAN2A1, MCTP2, MED20, METTL5, MIEF1, MIR100, MIR125B1, MIR137HG, MIR181A2, MIR29A, MIR29B1, MIR503, MIRLET7A2, MMP12, MNX1, MT1A,
MT1E, MYOT, NAALADL1, NCAM2, NCKAP1, NEGR1, NFE4, NHERF2, NIPAL1, NKIRAS1, NRTN, NUDT3, OAS1, OR5P2, OR5P3, OSBPL11, OVCH2, P2RX1, PAFAH1B2, PAK2, PARD6G, PARG, PCAT4, PCP2, PDCD1LG2,
PDE1C, PDGFB, PDGFC, PECAM1, PHACTR2, PHF13, PIGS, PLAC8, PLAT, PLPP4, PMP22, PPFIA2, PPIL2, PRDM14, PRKACB, PROCA1, PRXL2B, PTPN12, RAB22A, RASGRP1, RBMS3, RCN2, RGS4, RHEB, RNF148,
SAP30L, SCN4A, SCN5A, SEH1L, SELENBP1, SERPINE1, SH3GL3, SLAIN1, SLC16A7, SLC30A8, SLC35D4, SLC38A4, SLC7A1, SLCO4A1, SNCG, SNORA14A, SNORD56B, SSTR5-AS1, STAB1, SULT1A2, SYT1, TACC1, TACR2, TATDN2, TENM4,
TGFB2, THBS1, TIMM22, TLR4, TMEM87B, TNC, TNFSF15, TOM1L1, TRA2A, TRPV3, TTLL7, UBA1, ULK2, USP49, VEPH1, VRK2, WNT11, WSB2, YIPF1, YJU2B, ZBTB4, ZC3HAV1, ZFP42, ZNF10, ZNF175,
ZNF322, ZNF91, ZNRF1

Set: LOXL2_KD_GSE35600_688_human_MDA-MB-231 cells
Study: GSE35600
Link: http://www.ncbi.nlm.nih.gov/geo/query/acc.cgi?acc=GSE35600
